Set: LJP006 HME1 3H-AZD-7762-3.33
Species: Homo sapiens
Database: Enrichr library LINCS L1000 Chem Pert
Set type: genes differentially expressed after treatment with a drug or compound
Resource: https://clue.io/

Up-regulated or higher (101):
GAS1, NFIL3, PLA2G2A, FADS2, CYP1B1, VSIG4, FBLN1, HOXA5, NPTX2, CADPS2, CBR3, SKAP2, DPP4, ABHD4, GPX3, KIF20A, DDAH2, TOP2A, TMT1A, TXNIP, PLK1, LMO2, RNASET2, C7, TSPAN12,
TFPI, RBPMS, CPVL, F13A1, GLUL, GULP1, ELOVL2, RGS5, PLPP3, FZD2, CDKN1B, CTH, IMPA2, CCDC28A, MOXD1, YKT6, GPER1, CA12, AFF1, ADH1B, HMMR, PRC1, TWIST1, NUSAP1, ETV1,
PSIP1, FADS1, MAN1A1, ZNF292, RGS1, LPL, PIR, NDC80, LUM, MEIS2, MECOM, ANKRD10, PROM1, RGS2, ORAI3, SMAD1, MAOB, CHI3L1, NNMT, BLVRB, QPRT, C1R, DDIT4, CFH, MFAP4,
EXPH5, EAPP, TNFSF10, NR2F2, OLFM1, TSC22D3, LDB2, ACSL1, NUPR1, APOD, BCL6, PSRC1, CXCL12, IRS2, ATP6V1A, MEIS1, BRD8, RHOBTB3, AURKA, COL3A1, HMGB2, MTUS1, DEPP1, HOXB2, DLGAP5,
FAM13A

Down-regulated or lower (115):
- ABL1 (ABL proto-oncogene 1, non-receptor tyrosine kinase)
- ADO (2-aminoethanethiol dioxygenase)
- ADRB2 (adrenoceptor beta 2)
- AKAP12 (A-kinase anchoring protein 12)
- AXL (AXL receptor tyrosine kinase)
- BMP2 (bone morphogenetic protein 2)
- CCL20 (C-C motif chemokine ligand 20)
- CCL4 (C-C motif chemokine ligand 4)
- CCN1 (cellular communication network factor 1)
- CCNE2 (cyclin E2)
- CD24 (CD24 molecule)
- CD55 (CD55 molecule (Cromer blood group))
- CD9 (CD9 molecule)
- CDC25A (cell division cycle 25A)
- CDCA4 (cell division cycle associated 4)
- CEACAM6 (CEA cell adhesion molecule 6)
- CHGB (chromogranin B)
- CHIC2 (cysteine rich hydrophobic domain 2)
- CRIP1 (cysteine rich protein 1)
- CTPS1 (CTP synthase 1)
- CXCL1 (C-X-C motif chemokine ligand 1)
- CXCL2 (C-X-C motif chemokine ligand 2)
- CXCL3 (C-X-C motif chemokine ligand 3)
- CXCL8 (C-X-C motif chemokine ligand 8)
- DDX3Y (DEAD-box helicase 3 Y-linked)
- DHRS2 (dehydrogenase/reductase 2)
- DUSP14 (dual specificity phosphatase 14)
- DUSP4 (dual specificity phosphatase 4)
- DUSP5 (dual specificity phosphatase 5)
- DUSP6 (dual specificity phosphatase 6)
- EHD1 (EH domain containing 1)
- EMP1 (epithelial membrane protein 1)
- ENC1 (ectodermal-neural cortex 1)
- EPHA2 (EPH receptor A2)
- EREG (epiregulin)
- ETS1 (ETS proto-oncogene 1, transcription factor)
- F3 (coagulation factor III, tissue factor)
- FOSL1 (FOS like 1, AP-1 transcription factor subunit)
- FST (follistatin)
- GADD45B (growth arrest and DNA damage inducible beta)
- GCH1 (GTP cyclohydrolase 1)
- GLS (glutaminase)
- HAS2 (hyaluronan synthase 2)
- HBEGF (heparin binding EGF like growth factor)
- HDAC9 (histone deacetylase 9)
- HMGA2 (high mobility group AT-hook 2)
- ICAM1 (intercellular adhesion molecule 1)
- IGFBP3 (insulin like growth factor binding protein 3)
- IGHM (immunoglobulin heavy constant mu)
- IL1A (interleukin 1 alpha)
- IL1B (interleukin 1 beta)
- IL1RN (interleukin 1 receptor antagonist)
- IL6 (interleukin 6)
- INHBA (inhibin subunit beta A)
- ISG20 (interferon stimulated exonuclease gene 20)
- JAG1 (jagged canonical Notch ligand 1)
- JUN (Jun proto-oncogene, AP-1 transcription factor subunit)
- JUNB (JunB proto-oncogene, AP-1 transcription factor subunit)
- KDM6B (lysine demethylase 6B)
- KRT18 (keratin 18)
- KRT7 (keratin 7)
- LAMC2 (laminin subunit gamma 2)
- LIF (LIF interleukin 6 family cytokine)
- LPXN (leupaxin)
- MAFF (MAF bZIP transcription factor F)
- MAP2K3 (mitogen-activated protein kinase kinase 3)
- MAT2A (methionine adenosyltransferase 2A)
- MICAL2 (microtubule associated monooxygenase, calponin and LIM domain containing 2)
- MXRA7 (matrix remodeling associated 7)
- MYBL1 (MYB proto-oncogene like 1)
- MYC (MYC proto-oncogene, bHLH transcription factor)
- NEDD4L (NEDD4 like E3 ubiquitin protein ligase)
- NRG1 (neuregulin 1)
- NRIP1 (nuclear receptor interacting protein 1)
- ODC1 (ornithine decarboxylase 1)
- PDGFA (platelet derived growth factor subunit A)
- PHLDA1 (pleckstrin homology like domain family A member 1)
- PHLDA2 (pleckstrin homology like domain family A member 2)
- PI3 (peptidase inhibitor 3)
- PLAU (plasminogen activator, urokinase)
- PLAUR (plasminogen activator, urokinase receptor)
- PNO1 (partner of NOB1 homolog)
- PNP (purine nucleoside phosphorylase)
- PPIF (peptidylprolyl isomerase F)
- PTGS2 (prostaglandin-endoperoxide synthase 2)
- PTPN1 (protein tyrosine phosphatase non-receptor type 1)
- PTX3 (pentraxin 3)
- RELB (RELB proto-oncogene, NF-kB subunit)
- RGS4 (regulator of G protein signaling 4)
- RRS1 (regulator of ribosome synthesis 1)
- S100A11 (S100 calcium binding protein A11)
- S100A2 (S100 calcium binding protein A2)
- SDC1 (syndecan 1)
- SDC4 (syndecan 4)
- SERPINB1 (serpin family B member 1)
- SERPINB2 (serpin family B member 2)
- SLC20A1 (solute carrier family 20 member 1)
- SMURF2 (SMAD specific E3 ubiquitin protein ligase 2)
- SPHK1 (sphingosine kinase 1)
- SPRR1A (small proline rich protein 1A)
- SPRR2B (small proline rich protein 2B)
- STC1 (stanniocalcin 1)
- SYNJ2 (synaptojanin 2)
- TACSTD2 (tumor associated calcium signal transducer 2)
- TCL1A (TCL1 family AKT coactivator A)
- TGFA (transforming growth factor alpha)
- THBD (thrombomodulin)
- TM4SF1 (transmembrane 4 L six family member 1)
- TNFRSF12A (TNF receptor superfamily member 12A)
- TSLIG3A (tRNA splicing ligase complex subunit 3A)
- UAP1 (UDP-N-acetylglucosamine pyrophosphorylase 1)
- UGDH (UDP-glucose 6-dehydrogenase)
- UPP1 (uridine phosphorylase 1)
- WSB2 (WD repeat and SOCS box containing 2)
- ZFP36L1 (ZFP36 like 1 zinc finger CCCH-type)
